CPC001 VCAP 24H-BRD-K94841585-10.0
Homo sapiens, Enrichr library LINCS L1000 Chem Pert

Set type: genes differentially expressed after treatment with a drug or compound
Resource: https://clue.io/

Up-regulated or higher (2):
- BPESC1 (blepharophimosis, epicanthus inversus and ptosis candidate 1)
- GGA1 (golgi associated, gamma adaptin ear containing, ARF binding protein 1)

Down-regulated or lower (6):
- GATA2 (GATA binding protein 2)
- GRK6 (G protein-coupled receptor kinase 6)
- TAF6 (TATA-box binding protein associated factor 6)
- XPNPEP1 (X-prolyl aminopeptidase 1)
- ZNF783 (zinc finger protein 783)
- ZNHIT2 (zinc finger HIT-type containing 2)
